Organism: Homo sapiens
Source: Enrichr library Proteomics Drug Atlas 2023
Set type: proteins whose abundance changes after treatment with a compound
Resource: https://www.nature.com/articles/s41587-022-01539-0

Up-regulated or higher (149):
HMGCS1, ZNF691, DDIT4, PLK1, DUSP6, PYGB, SLC7A1, GJB3, HSPA13, SQLE, TMEM64, DLST, NRP1, SERPINE1, COQ2, RRM2, SLC7A5, SLC20A1, VGF, ATF6B, CST6, GRPEL2, DGKD, CDC42EP3, ARHGEF2,
PIP, FOSL1, KCNN4, AREG, TIAM2, PCDHGA10, NIPA1, LTBP3, ANKRD39, SLC7A2, ACSS2, FAM110A, FAM110C, APOB, JUNB, TMEM242, BCAR3, SNTB1, PLPP3, MT1X, CEP120, SELENOH, CYP51A1, CELSR1, LDLR,
ABHD2, R3HDM4, ANO1, SATB2, TNFRSF6B, PLAU, CDC42EP2, FGF19, TNFRSF1A, ULBP1, ADPRHL1, MAZ, ARG2, GLRX2, SLC39A3, ZNF525, TACSTD2, DHCR7, UPP1, SREBF2, SEMA6B, ALPK1, ZNF397, KDELR1, TNS4,
FDFT1, LINGO1, PRELID1, HMGCR, CCNA2, ERICH1, CENPH, KIAA1191, SH3KBP1, ASNS, ALAS1, ZFP36L1, THSD4, SERPINB8, PLAUR, TSPAN3, SH2D5, RBCK1, MYH15, MICAL2, CEBPB, ZG16B, LAMC2, NIBAN1, SERPINC1,
PCK2, CDC20, IFRD1, ARHGEF17, HOXB9, TMEM231, TRIB3, MVK, KLK6, SBSN, SLC25A39, TUBE1, IFITM3, SLFN5, SYNE3, GREB1L, NT5E, SESN2, CORO2B, LAMB3, MOCOS, KMT5A, DNAJB9, SIPA1L2, TRAK2,
PTTG1IP, SLC38A2, CCNA1, TUBB4A, PAQR7, SCD, PLIN2, ARL16, KLK7, EREG, FAM241A, SPRY4, IDI1, MLPH, GTPBP2, GPT2, NEMP2, STC2, ENTPD6, PTPDC1, PSPH, SLC1A4, SLC38A1, MSMO1

Down-regulated or lower (145):
TST, FBXL2, NDFIP1, NR1D2, ARL6IP1, NARF, KLHL21, NSUN3, IFI30, IRF9, LARGE2, KMT2B, TRIM21, METTL17, ARHGAP44, PLAAT3, SLC16A6, RND3, RACGAP1, MOCS1, GRK5, NLRP1, RPUSD1, KLHL25, TRIM29,
GEMIN6, LIPT1, ZNF652, CRYM, TGFBR3, NDUFA6, ARID3A, MOSPD3, TEX9, TAOK2, PEG10, ZNF385A, ESRP2, NMU, MED22, SEMA3C, HOXB4, BDNF, TMT1A, MED10, LRFN3, TTYH3, COL1A1, CCNDBP1, UCK1,
SDHB, STOM, THAP9, ZNF483, METTL6, HSBP1, ENC1, FTL, ADGRE2, TMEM168, UBL5, SGCB, DTNA, ZNF532, TBPL1, NDRG2, FBXL15, FTH1, S100A5, NME4, PPT1, PPTC7, TPRG1L, ODC1, LIPA,
TTLL4, SHKBP1, CLN3, SYTL2, SLC17A5, SENP7, CYP24A1, NDFIP2, ELF3, UHMK1, STEAP3, FBXW5, DLD, CILP2, UNC93B1, PSMB10, ELOC, CYP1A1, PLK2, CABLES1, GRK3, HINFP, BLOC1S5, GPRC5C, NUCB1,
SERAC1, CCDC170, ATAT1, FBXO44, ADD1, SSNA1, IPMK, TMEM98, ATP6V0A1, B2M, KGD4, COL17A1, JPT1, SLC2A13, JMJD8, FAM171A2, PAIP2, DNAH5, PLCD1, FBXL6, UBE2L6, CNNM1, VAMP4, ATG4A, TFAP2A,
CDK6, CAPN6, FBXO31, SOX4, MAST1, ASAH1, ANKS6, S100A3, CMIP, ZRANB1, PDGFC, ZC3H12C, TRIM3, MAN1A1, CCDC9, SPHK2, ZBED2, CCDC91, NR4A1, COA5

Gene list: QNZ
